Organism: Mus musculus
Source: Enrichr library SysMyo Muscle Gene Sets
Set type: genes differentially expressed in disease samples or models against controls
Resource: http://sys-myo.rhcloud.com/

Up-regulated or higher (163):
Gas2l3, Fcho2, Cpeb1, Atosa, Serpine1, Wdr75, Ankrd12, Nbeal1, Acot1, Mtus1, Arhgef3, GM16586, Tbc1d15, Casq1, Vamp5, Itgb4, Ier5, Mybpc2, Otulin, Gadd45a, Tpm2, Nt5c3, Twf2, Fpgt, Adig,
Scgb3a2, Clip1, Golga4, Jchain, Pex12, Plat, Npc1, Anxa5, Kif5b, Micu2, Ptpn3, Mapk1ip1, Bpifa1, Trpc3, Mknk2, Ifrd1, Rab11fip5, Lipe, Ttll7, Ltf, Myh7, Pdk4, Agpat2, Dhx32, Snrk,
Cpt1a, Kdm1b, Myh14, Vldlr, Iglc2, Hsd17b11, Mvp, Ubr2, Popdc3, Saraf, Lmod2, Tmem140, Nlrc3, Flcn, Dcaf6, Rhobtb1, Spag9, 1500009L16Rik, Csrp3, Acp5, Apln, Snapc2, Slc25a33, Gabarapl1, Scgb3a1,
Fnip1, Ackr3, Bach2, Ighd, Ca3, Pdzrn3, Myl12a, Rai2, F3, Tlr4, Synpo2l, Hectd2os, Tra2a, St6galnac4, Adipoq, Mid1, Crbn, Trarg1, Pank1, Ighm, Aqp1, Scgb1a1, Dnajc27, Cd79b, Cd1d1,
Gpr27, Nqo1, Serpinb6b, Rab33b, Myot, Rbl2, Glul, Vps26c, Aktip, Ppm1b, Ahnak2, Fam13a, Fnip2, Ucp3, Otud1, Rnf115, Anxa4, Bdnf, Zfp120, Uaca, Pdlim1, Lars1, Ftsj3, Cebpa, Synpo,
Nrap, Ehhadh, Cyp11b2, Fbxo32, Aox1, Pdhb, Retreg1, Crebrf, Ddrgk1, Prkca, Wfdc2, Odf2l, Tgfb2, Gtpbp10, Elmod2, C920006O11Rik, Slc35f5, Gtpbp4, Mical1, Dgkh, Plscr2, Fmo3, Cnksr1, Sgms1, B230354K17Rik,
Mllt11, Ift70b, Wdr45, Sirt1, Aqp8, Hycc2, Rab11b, Ints4, Mapt, Jun, Mrtfb, Gtf2e2, Tsg101

Gene list: MGS1285 Murine heart Apelin KO aortic banding v sham GSE7781
Study: GSE7781
